Organism: Mus musculus (genes given as human orthologs)
Source: Harmonizome dataset GEO Signatures of Differentially Expressed Genes for Gene Perturbations
Set type: gene perturbation
Association: gene-gene associations by differential expression of gene A following perturbation of gene B
Measurement: gene expression by microarray

Increased expression (232):
RSAD2, ZNF24, WWOX, PSMA6, RCOR2, TMEM217, VAMP1, RRP1B, PARP9, HS3ST2, OAS1, ZC3H12C, AGPAT1, IRF7, RPS17, ATL1, SEBOX, GNA14, EML2, PSMA1, IRGM, F7, RGS13, DRC8, TH,
IFIT1B, KAT2B, ZBTB24, ZNF516, FRMD5, DPF3, CSPG5, LALBA, IRX2, PARP12, ANKH, ERCC3, FAM47E, CLEC18B, PLD4, CYGB, TRIM65, C1QC, MPEG1, CYP26B1, RINL, IFIT3, PCNA, XAF1, COL15A1,
MMS22L, TYROBP, IFITM3, TMEM119, HMGA1, SERPINB9, EOMES, USP18, CENPH, SLC6A2, TTBK1, AP4B1, IL20RB, AFMID, CLEC7A, IRF9, SLC6A4, NAA25, STRA8, PLEKHA7, CELF3, PLTP, FXR2, PI4K2B, CDC50B,
ZPR1, RASA3, KCNA2, TRIM25, TRIM39, EFS, AP5B1, INSYN2A, GTPBP8, IFIH1, GBP2, GZMH, STEAP1, SSH3, SAMD9L, EPB41L5, SLC30A4, FBXW4, TRIP11, IFIT2, TPH2, GPX3, CALML4, PRR14, RTP4,
RPL28, RAB10, CROT, TLE5, LRRK1, HEXB, PIP4P2, PRDX2, UNK, PARP6, ADIPOR2, FGD2, NOSIP, LY86, KCNMB1, IFI35, GIMAP8, SLC28A2, SSMEM1, PFKFB2, TLCD2, TMEM212, FCGR2B, ENTPD2, MSH2,
LSP1, SLC7A5, WT1, LSR, PCGF2, SLBP, PHB1, SH2D5, LGALS3BP, GNB5, SPG7, IFI44, DCUN1D4, DTX3L, PRKRA, PSMB9, PBX3, HEYL, CTSS, NDUFB3, GJC2, C1QA, CEP350, APRT, SCAPER,
MYLIP, NMI, GBP6, C2, SH3GLB1, TM7SF2, BRI3BP, SAV1, ARHGAP1, H2AJ, NME7, CUL9, PLEKHD1, PPP6R1, NANS, TEX10, TMEM147, KCNJ1, HGFAC, CCDC191, DLX4, PIK3R3, SLC6A3, SELPLG, MMS19,
FBXL8, TNFSF14, SLC6A17, C1QB, MICALL2, SEMA3B, TMA7, YPEL3, TPI1, CADM3, KIF21A, HSPB8, STAT1, VPS11, KIF16B, PARP14, TMEM138, R3HDM2, OAS2, CDC42BPG, PIPOX, FEZ2, SYT12, LRFN4, POLE2,
BCAN, ELK4, LYL1, GBP4, LGALS9B, HLA-E, KIF11, NDRG4, VSTM2L, TMTC4, RTN4R, QTRT1, CCL2, ABCA12, OLFML1, OPN3, TPCN1, SLFN13, GBP7, TIGD5, LGALS3, SLC4A5, PSMB8, RNF213, CDC14B,
PNOC, SERTM1, PDCL2, LY6E, CAMSAP3, SLC45A1, STAG3

Decreased expression (244):
ABCC6, ACSBG2, ADGRL3, AGAP1, ALAS1, ARHGEF2, ART4, ASAP1, ATP5F1D, ATP9B, B3GNT9, CACNA1G, CADM2, CALHM6, CAMK1, CAMKV, CASP8AP2, CCDC106, CCK, CCNH, CD2BP2, CDH1, CEP70, CFAP263, CHCHD3,
CHURC1, CLPB, CLPP, CNPY1, COL4A2, CRACDL, CRH, CTU1, DBT, DCTN4, DECR2, DERL1, DHFR, DKK3, DNASE2, DYNC1LI1, DYNC2I2, EIPR1, ELOC, EPHA7, EVC2, EVPL, FECH, FOS, FOXI1,
FRA10AC1, FUBP3, FXYD7, GABRA4, GABRA5, GABRG1, GAL, GAL3ST1, GANC, GAREM2, GLDC, GNB2, GOLGA1, GPC5, GPCPD1, GPR22, GPRC5C, GRIK5, GRM8, HACE1, HCRTR2, HEY2, HLA-DOB, HNRNPH2, HOXA5,
HOXB2, HOXB3, HOXB5, HOXB6, HOXC4, HOXD4, HSBP1, HUWE1, IL12A, IL1R2, INAFM1, INSYN2B, ITIH2, JPH3, JPT2, KCNC2, KCTD4, KIAA0408, KIF21B, KRIT1, LGALS2, LMAN2L, LRATD1, LRRC3, LRRC42,
LRRTM2, LY6D, LYPLA1, LYSMD2, MAD1L1, MAL2, MCF2L, MCM2, MDFI, MEAK7, MFGE8, MIB1, MTHFSD, MTMR12, MTMR3, MUL1, MYF6, MYO3B, MYT1, NBR1, NDUFA10, NDUFS2, NEK8, NEO1, NEUROG1,
NFATC2, NFKBIE, NINJ2, NKAIN2, NLRP4, NMU, NPPC, NPTX2, NUCKS1, OGN, OLFM3, OLFML2B, OTX2, P3H3, PANK3, PCDHB14, PCDHB16, PCIF1, PCSK1, PDHB, PHOX2B, PHTF1, PKD2, PLP2, PLPPR4,
PLS3, POP7, POPDC1, PPID, PPP3CB, PPY, PRDM15, PRL, PRSS35, RAD1, RADIL, RAI1, RANBP10, RASL10B, RBP4, RFC5, RHOH, RIMS4, RNF32, RNF8, RPA1, RPRD2, RRP36, SALL2, SCARA3,
SERPIND1, SESN1, SFR1, SHMT1, SIPA1L3, SLC13A2, SLC17A1, SLC22A14, SLC29A3, SLC2A13, SLC47A1, SLC51B, SLX9, SMUG1, SNAP47, SNX8, SOWAHA, SOX2, SPAG7, SPOCK3, SRPK3, SSTR1, ST3GAL2, STC1, SUZ12,
SV2A, SYT5, TAC3, TADA2A, TEK, TINF2, TLE2, TMEM100, TMEM150C, TMEM44, TMEM69, TMEM74, TMUB1, TNR, TRHDE, TRIM37, TRIP4, TSHZ3, TUBA8, TXK, UBE2N, UBE3D, UBXN2B, UGT8, UNCX,
VAMP3, VAT1, VPS33B, VSTM2A, WSCD2, ZBTB40, ZCCHC9, ZDHHC20, ZFP42, ZNF251, ZNF354B, ZNF420, ZNF43, ZNF48, ZNF518B, ZNF566, ZNF622, ZNF7, ZNRD2

Gene list: CLPP_KO_GSE40207_397_mouse_Brain
Study: GSE40207
Link: http://www.ncbi.nlm.nih.gov/geo/query/acc.cgi?acc=GSE40207
